Gene set: Genes Changed In Migrating Neuroblasts Of R6/2 Vs WT PMID32681824
Species: Homo sapiens
Database: Enrichr library HDSigDB Human 2021
Study: PMID:32681824
Set type: gene signatures collected for Huntington's disease research
Resource: https://www.hdinhd.org/

Genes (45):
- ADARB2 (adenosine deaminase RNA specific B2 (inactive))
- ADCY5 (adenylate cyclase 5)
- ATP2B1 (ATPase plasma membrane Ca2+ transporting 1)
- CACNA1C (calcium voltage-gated channel subunit alpha1 C)
- DLG2 (discs large MAGUK scaffold protein 2)
- EGFR (epidermal growth factor receptor)
- FOXP2 (forkhead box P2)
- GPM6B (glycoprotein M6B)
- GRIA2 (glutamate ionotropic receptor AMPA type subunit 2)
- GRIN2B (glutamate ionotropic receptor NMDA type subunit 2B)
- HSPA8 (heat shock protein family A (Hsp70) member 8)
- IL1RAPL1 (interleukin 1 receptor accessory protein like 1)
- KALRN (kalirin RhoGEF kinase)
- KCNIP4 (potassium voltage-gated channel interacting protein 4)
- LRP1B (LDL receptor related protein 1B)
- LRRC4C (leucine rich repeat containing 4C)
- LSAMP (limbic system associated membrane protein)
- MAGI2 (membrane associated guanylate kinase, WW and PDZ domain containing 2)
- MGAT4C (MGAT4 family member C)
- MID1 (midline 1)
- MSRA (methionine sulfoxide reductase A)
- NFIA (nuclear factor I A)
- NFIB (nuclear factor I B)
- NLGN1 (neuroligin 1)
- NRG3 (neuregulin 3)
- NRXN3 (neurexin 3)
- PBX3 (PBX homeobox 3)
- PCDH9 (protocadherin 9)
- PCP4 (Purkinje cell protein 4)
- PDE10A (phosphodiesterase 10A)
- PENK (proenkephalin)
- PHACTR1 (phosphatase and actin regulator 1)
- PLCL1 (phospholipase C like 1 (inactive))
- PPP3CA (protein phosphatase 3 catalytic subunit alpha)
- PTPRD (protein tyrosine phosphatase receptor type D)
- ROBO1 (roundabout guidance receptor 1)
- SCN4B (sodium voltage-gated channel beta subunit 4)
- SGCZ (sarcoglycan zeta)
- SPAG5 (sperm associated antigen 5)
- TENM2 (teneurin transmembrane protein 2)
- TENM4 (teneurin transmembrane protein 4)
- TTR (transthyretin)
- UBB (ubiquitin B)
- UBC (ubiquitin C)
- ZBTB20 (zinc finger and BTB domain containing 20)
